CPC006 A549 6H-bibr1532-80.0
Homo sapiens, Enrichr library LINCS L1000 Chem Pert

Set type: genes differentially expressed after treatment with a drug or compound
Resource: https://clue.io/

Up-regulated or higher (66):
ACOX1, AFF1, ALG8, ANKRD26, APBB2, APOE, AQP1, ARHGAP19, ARHGEF6, ARMC1, ATAD2, ATP6V0C, ATXN2L, AURKA, BEX4, BRD3OS, CALCRL, CAPN10, CAPN9, CBFA2T2, CCND2, CEP72, CEP85, CHKB, CNPPD1,
CTAGE11P, CTBP2, CTRL, DCAF11, DCHS2, DNAH3, DR1, ENTPD4, FAM149B1, GPR22, GRM5, GUCY1B1, H4C4, HADH, HEMK1, IL22RA1, ITGA7, KDM3A, KLK13, KRT10, L1CAM, NAP1L1, NOP14-AS1, NOS3, NPAS2,
NR3C1, NRG2, PDE4DIP, PPFIBP2, PPIA, PPIL2, PRAMEF11, REX1BD, SHTN1, SLC5A6, TAF1A, TAF6, TBC1D1, TDRD3, UGT8, VAPB

Down-regulated or lower (70):
EML3, CDC45, HCK, AMZ2, BLMH, CASP6, NIPSNAP1, ACTL7A, ZXDC, COMT, CAPNS1, ASGR1, ASB4, CAMSAP2, JPT2, ERAP1, DMXL2, PCM1, ZSCAN2, DUSP4, KLHL21, GNL3L, NFKBIE, HFE, FN1,
CDH8, CUL9, HSPH1, GSTZ1, ABCC8, ACSL5, PRDM14, ATG3, ERN1, MISP, API5, ADAMTS7, DHX34, ZSCAN18, DPF2, GTF2E2, CD320, BABAM2, EYA2, NRAS, EHD1, ABHD2, CTRB2, ITGA2B, STAT3,
LINC00652, DPP6, DMAC2L, ATAD3A, PLXNA1, AHNAK, RPL18, AHCYL2, TMEM267, CENPC, B3GALT1, KCNK5, MELK, GART, PSMA7, GPR88, CALU, CDHR1, CCND3, TUBB6
